MAP3K4 knockdown 96h A375
Homo sapiens, Enrichr library L1000 Kinase and GPCR Perturbations

Set type: genes differentially expressed after knockdown, knockout, mutation or overexpression of the named gene
Resource: https://clue.io/

Up-regulated or higher (300):
ABCC9, ACE, ACTR8, ACVR1B, ADRA1A, AGGF1, ALX3, ANGEL1, ANKMY1, AP4E1, APBB2, ARMC9, ASCL2, ASIC3, ASIP, ATF5, ATOH1, ATP10B, AVPR1A, B3GALT1, B3GALT5, BEST2, BPESC1, BSDC1, BTC,
BTF3, BTK, C5AR2, C8orf44, CACNA1C, CACNG2, CAPN11, CBFA2T2, CC2D1A, CCDC121, CDX1, CDX2, CFTR, CHST5, CIAO3, CMKLR1, CNGA1, CNGB1, CNOT4, COL11A1, CROCC, CROCCP3, CSPP1, CTAGE11P, CYLC1,
DCLK2, DDR1-DT, DELEC1, DIAPH2-AS1, DMWD, DNAI4, DOCK9, DOP1B, DRC3, DSTYK, DYRK1B, EFNB1, ELOA2, EPB41L4A, EPB41L4A-DT, EPHA5, EPHB2, EPN2, ERC1, ERMAP, ETV3, EXOC7, F11, FAABTP, FAM135A,
FARP2, FBXW10B, FCN2, FGFR2, FKRP, FLJ11292, FLJ11710, FLJ20712, FSCN2, FUT9, GAB1, GEMIN8, GFOD2, GLI2, GNAO1, GOLGA6A, GOLGA8G, GPATCH4, GPLD1, GPR12, GPR32, GRIN2B, GRIP1, GRM5, GRM8,
GSC2, GTPBP10, GUCY2C, H2AC15, H4C7, HCRTR1, HCRTR2, HMGCR, HNF4G, HS1BP3, HTR1A, HYDIN, IDUA, IFNW1, IFT140, IL7, IQCE, IQCK, IVD, KAT2A, KATNIP, KCNH1, KCNK10, KIAA0408, KIAA0753,
KIAA1661, KIF1A, KIF25-AS1, KLK15, KPNA6, LAMA1, LAMB4, LATS1, LILRA5, LINC01558, LOC100093698, LOC100130741, LOC100131298, LOC145678, LOC389906, LRP6, MAGEB3, MAGIX, MAPK7, MAU2, MBD2, MED25, MEGF8, MIER2, MLXIP,
MROH9, MSH3, MSR1, MVB12B, MYCNOS, MYCT1, MYF5, MYL5, MYO7B, NAGLU, NDUFAF5, NENF, NHLH1, NIPAL3, NISCH, NLGN3, NPBWR2, NPHS1, OR1E1, OR7E24, OR7E87P, P2RX7, PACS1, PAFAH2, PARVA,
PCDH11Y, PCDHA2, PCDHA6, PCDHB11, PCDHB3, PCDHGA11, PCDHGB5, PCDHGB6, PDE6C, PDE7B, PIWIL1, PKD1L1-AS1, PLA2G2F, PLA2R1, PMFBP1, POFUT2, POMT1, PPARA, PPIA, PPP1R14D, PRDM9, PRKRIP1, PRMT2, PRO2012, PSMF1,
PSORS1C1, PTPN21, PTPRB, PURG, R3HCC1L, RAB3GAP2, RAB9BP1, RAD21L1, RALGPS1, RAVER2, RBBP9, RBM41, RBM8A, RBPJL, RFX3, RNF186, RNF220, RNF40, RPL9, RPS19, RPS6KA6, RRAGB, RRN3P1, RUNX1T1, SEPTIN2,
SGCD, SIGLEC8, SIRT5, SLC18A3, SLC19A4P, SLC22A13, SLC28A2, SLC34A1, SLC5A12, SLC9A2, SNX1, SNX13, SOX4, SPAM1, SPATA6L, SPIN2A, SUPT7L, TACR1, TAF1, TAS2R9, TBKBP1, TBX1, TCEAL4, TCP10L3, TECTA,
TEX264, THPO, THRA, TLN2, TMEM238L, TNKS, TOM1L2, TPT1, TRAV8-3, TREH, TRGV5, TRIM10, TRIM31, TRIM62, TRMT44, TRO, TRPC5, TSGA10, TTTY2, TUBGCP4, VHL, VPS16, VPS33A, WSCD2, ZFP2,
ZFYVE26, ZKSCAN4, ZNF132, ZNF154, ZNF214, ZNF223, ZNF224, ZNF225, ZNF235, ZNF343, ZNF362, ZNF391, ZNF41, ZNF44, ZNF471, ZNF484, ZNF500, ZNF606, ZNF667, ZNF688, ZNF74, ZNF780B, ZNF79, ZNF81, ZXDB

Down-regulated or lower (300):
PTGER1, QTGAL, HFE, RSU1, MIIP, MRPS14, POP4, STK3, CRHR2, GRIN1, C22orf31, ZNF221, GTSE1, RNF126P1, GPN3, PHF24, DOT1L, TIMELESS, BAIAP3, OAZ3, KCNA10, ANKRD40, CHAT, USP48, BMP8A,
PIK3R4, GRK6, WNT16, BUB1, SCAND2P, IFNA1, MTNR1B, OPRM1, HOXC11, PRRG3, ADAM20, KIF5A, RHEB, SEC22B, NOCT, PRR34, ADGRG3, MAGOH2P, PDE11A, FANCA, TOP3A, ODAD2, WDR4, PIGO, NMUR1,
ADAM11, ZIC4, RGR, CLOCK, MAP3K4, PMS2P3, CNOT9, CDC25C, NECTIN1, WDR62, MXD3, ATF6B, CCNB1, KIAA0586, LRCH4, ERG28, RPS18, CCNA2, OPRL1, ZNF507, IRGC, PLCB2, KRT36, KIR3DX1, ELK1,
GSK3A, CEACAM3, NCR2, IFNA7, VWA7, PAICS, CRKL, APOL5, PRDM5, LILRA1, TAAR5, CCND3, FSTL4, CACNA1B, TES, STOML1, HOXC5, KIR2DL4, ULK4, CHRM2, DGCR5, SLC6A5, DCHS2, HAUS5, MELK,
DTNB, PSG11, GNRH2, ZNF839, SEC14L3, PFKFB4, LGALS14, GPR75, RPL39L, CEP85, CHRM4, OR1F1, CPNE6, AMHR2, MYL3, IGHG1, PDS5A, CINP, NUP54, CST8, NR6A1, POU2F2, PKMYT1, OR7A17, SIPA1,
GJA8, CSH1, CAMK2A, KSR1, NAA80, KMT2D, ZFR2, CDKL2, PDK3, KCNAB3, CENPO, CENPN, KIR2DS3, PADI4, OR52A1, NCAPH2, FOXJ3, TCERG1, PPY, B4GALNT1, CRHR1, NUP88, ANGPT4, DTX2P1-UPK3BP1-PMS2P11, RASGRF1,
INPP5B, PARP1, PTTG3P, FAM120C, ROS1, MED31, ZNF614, PRSS22, PPIL2, NEUROD4, HCN4, IL23A, ANP32E, KYAT1, CHRNA2, YIF1B, CFAP74, MRPL19, OR10C1, DMC1, SMIM8, IGHMBP2, ACOT9, CACNA1I, PRAMEF12,
KRT35, HTR1D, LOXL3, KRTAP5-8, CSH2, CDKN2D, CYP2A7P1, CHRNE, NKX6-1, DISC1, CATSPERG, SBNO1, C14ORF56, NFKBIB, IDI2-AS1, OR11A1, NBR2, CHRNA10, EFCC1, RPLP0, ASCL3, KCNK7, FGF6, MKRN2, MYF6,
SEMA7A, CACNB1, H2AX, PLK4, DRICH1, CDK1, LHX5, ANP32CP, SIKE1, CDKL5, SPX, LDHB, MAN1A2, ARR3, SCN10A, GHRHR, G6PC2, LGALS13, OSGIN2, METTL5, TBR1, SAGE1, PSMB1, FOXN2, BTBD7,
AGFG2, MYO19, TMEM209, BCL2L10, ARHGAP10, LOC100129250, CDC20, UBOX5, PRPH2, KIR2DL1, DKFZP434A062, HR44, GEMIN7, PARP2, ENOSF1, CSHL1, CAPN7, RPAIN, NT5M, EPM2A, LMTK2, RBMY2FP, SDHB, LOC730227, POLR2C,
RPS27, HDAC2, LOC100506571, KRTAP5-9, SENP5, DRD2, PPP4R4, TEX28, KIR2DS2, IL12RB1, NGB, U2AF2, ANXA2P1, TUB, NKX2-8, CENPA, RPL32, SLC5A5, AURKB, STK11, LINC01711, PAN2, HS3ST3B1, EEF1AKMT2, ZNF280B,
OR6A2, UCP3, ULBP1, DUSP14, NRF1, SENP2, ARNT, GSN-AS1, KIF2C, OXT, POLQ, MLN, CCDC134, SMC4, RAF1, FOXN1, HCG9, MNAT1, CCDC9, UTF1, NUP188, PHTF2, INCENP, CACNG5, BIRC5
